Perturbed factor: NFYA (DataSet_02_76)
Species: Homo sapiens
Database: KnockTF
Method: differential expression after knockdown or knockout of a transcription factor or cofactor; direction is not given

Most changed genes, in the source's order (500):
LILRB1, KRT78, DPP6, GRIK3, CHIT1, DTX1, SCNN1B, DPYSL5, PSD3, PODN, MOG, PARVG, FAT3, EGFR, NOS1, PROM2, PRELP, SIDT1, PADI1, CHRNA3, ISM2, CD300LG, SLC47A1, SRL, OR4D9,
ADA2, KCNH6, HUNK, SCHIP1, STOX2, ADAM12, CHRFAM7A, ZNF462, LILRB4, TMEM174, KLK5, PAX5, SLC34A1, AP1M2, GGTLC2, TAGAP, LIN7A, B3GALT5, CD6, EPS8, LOC388942, ZHX2, ITIH3, TBC1D29P, ABCG4,
ABCG5, LRRC15, OR11A1, MRO, LMO3, OR10P1, CD34, EMX2OS, TNC, KCNQ2, KCNJ18, KCNJ10, ADCY2, SEZ6, RHCG, SGCE, CXCR1, NHERF4, KLK9, ZMAT4, WBP2NL, MIXL1, SIRPB2, GPR148, GSDMA,
MGLL, LGI3, ITPK1-AS1, SLC19A3, NECAB2, CDH6, CRX, SEPTIN4, ITK, ATP1A2, ADAMTS1, RIMKLA, HRH2, PRMT8, ROBO4, NLRP3, RGS6, OLIG2, LOC100289650, INMT, RUFY4, DDX25, COL27A1, VRTN, DIPK2B,
C1QC, OR4D11, OR1K1, CGNL1, GDNF, WDR87, COL4A6, APOA2, PTPN3, GRM4, BDKRB2, ABCC8, SPSB4, RASGRF1, FCAMR, SHE, ETV3L, LOC100422737, COL20A1, TNS4, CDYL2, CACNA1D, TMEM132C, MUC6, MTUS1,
SYT8, PDE6A, MPPED2, SLC35F1, LOC284632, KLK3, WWC1, NAV3, EDN2, NR1I2, FLI1, FBXO40, SEMA5B, SLC12A3, NLRP12, SPNS3, NPTX2, RHO, ATP6V1G2, IGFBP2, LMX1B, TRIM31, GRAMD1B, ESR1, TUBA3E,
CTAG1B, PADI3, ELN, SLC22A6, SACK1C, MYO5C, PRSS12, OPN1SW, MYT1L, RGS8, LEP, KIR3DX1, EFNA5, DBIL5P2, IL22RA1, WFDC1, C10orf67, SEC14L3, ABCC12, ABCA9, TGM4, SLC38A11, CRHR1, ANKK1, GNLY,
PLA2G4D, PRICKLE2, MBP, JPH2, KRT19P2, LPP, MYOM3, SLC22A11, CACNG4, RAB36, AGXT, SPACA4, FRMPD1, GABRA2, SDK1, PPP2R2B, CHRNG, SLC13A5, GBX1, UPK2, LCT, AZGP1, ARSI, TNFRSF25, NR5A2,
MRGPRX2, ALDH3B2, BCL11A, CELA3A, DOCK5, CCDC40, AUTS2, L3MBTL4, KCNIP3, HTR1D, ADAMTS18, RBMS3, ELF5, ACSM2A, LILRP2, BARX2, ATP10B, GAS2L2, CIROZ, RIMBP2, PRDM6, SLC4A4, SCN2B, CLMB, ZFP3,
DNAH2, ADRA2B, INSYN1, CA7, EPHA1, B3GNT7, BCAR4, FAM131B, RIMS4, DPYSL3, SLC14A2, SLC24A4, ENPP7, ZBP1, SMO, KIAA1755, SORBS2, NMNAT2, POTEC, MAB21L4, TRARG1, ALS2CL, LILRB5, TIAM1, CNTN2,
PIK3R5, KANK4, CRIP3, KRTAP5-8, PRSS45P, SLC22A7, B3GAT1, CPN2, KRT14, UBL4B, CHRND, CABLES1, LENEP, HKDC1, MEGF11, EPB41L3, HTR3E, DNAH9, ZNF423, KLRD1, GARIN3, FLJ45079, HLA-G, GALNT17, OR2A7,
HLA-DOA, CAV3, ARRDC5, NANOS2, CDH3, FCRL5, ALOXE3, TIMP2, CRNN, ASPG, C8orf74, CX3CL1, ADCYAP1R1, ADAMTS2, CLIC5, KLHL31, DSG3, MALL, VAT1L, NAALADL2, TBC1D3P2, PDGFRA, SLC22A16, KCNE1, PCARE,
CYP2B6, CYP4F8, PLA2G2F, GPR32, AMOT, RIMS2, CCL22, FUT6, CPLX3, SEZ6L, PDE10A, CYP1A2, ACAN, KIF6, SGSM1, CCDC190, IRF5, SLC17A9, PLXNA4, SLC22A2, PKD1L1, KCNQ3, SALL4, LOC339803, PART1,
ODF4, OR10J3, FBLN7, C1orf115, FAT4, ABCA4, SLC6A10P, KIF19, FLJ42393, CAPN11, TCF7L1, HTR3A, RDH8, SLC6A1, MYOC, PNMA2, RGR, KLF17, RAPGEF4, PLA2G2D, STEAP4, LPO, SPON1, ANTXRL, PM20D1,
FCN3, PSMB11, APOC2, FBXW10B, OC90, PIK3R6, RPLP0P2, CGN, TMPRSS3, SIGLEC1, TNR, COL25A1, ACTG2, NPR1, OR2Z1, LOC100133920, GJA5, VSX2, TLX1NB, GPR119, MYO10, PRODH, HSD17B2, MDS2, PAG1,
ATP6V0A4, HOXD3, UMODL1, FAM86B2, FMO1, FA2H, KRTAP5-3, IGSF22, SLC6A20, SLC9A7, GRIA3, TDRD10, GRM7, CLEC5A, CLMN, DGCR5, SFTPB, WNT5A, LAX1, CD36, FOXN4, GPA33, CNTN5, SHROOM4, NEK10,
CES4A, IL27, RBP3, MOGAT3, GPR84, F2, ATP6V1B1, ITGA11, OVOL1, UNC80, BDH1, IQCF2, NALCN, TTLL9, GARIN1B, HRG, GLB1L3, POU5F1P3, NWD1, CSH2, SLC1A3, NKAIN1, CLNK, PRG4, SOX9,
C20orf173, CCL25, PAQR5, ZAN, NEURL3, ONECUT1, NPAS2, GPR179, KRTAP10-10, TSHZ3, SYT1, SLC30A2, ZC3HAV1L, SCG2, TMPRSS6, ZNF471, TMEM130, JPH1, MDGA1, COL5A3, PLCB4, RFX4, PLAC8, RSPH10B, OR7G3,
XG, PLPPR1, CADPS, CCR1, SMCR5, GRM2, JAG1, PDE6C, PCSK5, NLRC5, PRTG, UMOD, PGLYRP2, SLC22A14, CCT8L2, UPB1, SPATA31J1, USHBP1, GPX2, ALPP, NFASC, COL23A1, ADAMTS16, CSGALNACT1, SLC36A2,
KRTAP10-11, POU5F2, PDZD2, CRISPLD2, CELSR1, KIF25, GDPD2, CHRNB3, MKX, SUSD5, SLC26A9, CDA, TTLL6, PHYHD1, GRHL3, PRKN, UST, C9orf152, LAMA2, KASH5, RPSAP52, SYT15, C1orf210, PCDHGC3, ACSM2B
